Gene set: PROC
Species: Homo sapiens
Database: Enrichr library LINCS L1000 CRISPR KO Consensus Sigs
Set type: genes differentially expressed after knockdown, knockout, mutation or overexpression of the named gene
Resource: https://maayanlab.cloud/sigcom-lincs/#/Download

Up-regulated or higher (244):
ABCA8, ACOT9, ACP6, ACSS3, ACTA2, ADD3, ADH1B, ADH5, ADK, ADO, ADPRM, AK4, AKAP12, ALDH5A1, ALDH6A1, ALDH9A1, ANO10, ANXA1, AP1S2, APOO, AQP9, ARHGAP15, ARHGEF6, ARPC5, ARPP19,
ATF3, ATP5F1C, BACH1, BBX, BPHL, CAP2, CAPN3, CCL20, CCR7, CD3D, CD52, CD59, CD69, CD99, CDH1, CDO1, CFI, CHCHD7, CHEK2, CHI3L2, CIAO2B, CKS2, CLCA1, CNN3, CNOT4,
COCH, COQ8A, COX4I1, CREM, CRYL1, CSRP2, CXCL12, CXCL8, DAZAP2, DDIT3, DEFB1, DEPP1, DET1, DIRAS3, DKK1, DLK1, DNAJB9, DNAJC15, DNM1L, DRC9, DRG1, DSP, DUSP22, DYNLT1, EBP,
ECI2, EGR2, EGR3, ELOVL2, ENDOD1, ERAP2, ERGIC2, EXTL2, F2RL1, F8, FABP7, FAR2, FBXO11, FEZ1, FGF1, FGFR3, FIS1, FKBP11, FKBP14, FKBP1B, FNTA, FOXG1, FXYD1, FYB1, GGH,
GPM6B, GPR137B, GSTO1, GTF3A, GUK1, HAL, HILPDA, HMMR, HSPA12A, HTRA1, ID3, IFI6, IFIT1, IFITM1, IFITM2, IGBP1, IKBKE, IL2RG, IL6ST, INPP5F, IQGAP2, ISG15, ITGA4, KLF2, LAGE3,
LAMP3, LBH, LGALS3, LPL, LRRC17, LRRN3, LTF, MAGT1, MAL, MAT2B, MBOAT7, MDK, MGST3, MMD, MOXD1, MPHOSPH8, MRPL57, MRPS33, MYBPC1, NEK7, NES, NFATC3, NGRN, NMI, NR1D2,
NR4A3, NRN1, NSL1, NUDT4, ODC1, ORC4, ORC5, OXSM, PADI2, PDCD4, PDE4B, PECR, PEX2, PIP4K2A, PJA2, PKIA, PLAT, PLEKHB1, PLP1, PMP2, POLR2G, POT1, PRAME, PRIM1, PRKCH,
PRPS1, PSMD10, PTRH2, PTX3, PUDP, RAB8B, RAB9A, RBKS, RCAN1, RCN2, RDX, RGS2, RGS4, RIOX2, RLN1, RNF167, RPA2, RPA3, RPP30, RPP40, RPS4Y1, RPS5, S100A10, S100A7, S100B,
SARAF, SCML1, SELENOW, SELL, SERPINA3, SFRP1, SHTN1, SKP1, SLA, SLC25A14, SLC26A3, SMC1A, SNRPG, SORBS1, SORL1, SPARC, SRGN, SSR1, STAT5B, STEAP1, STK10, STOM, TAC1, TAGLN2, TCTA,
TIMM8B, TMEM106B, TMEM140, TMEM14B, TMEM38B, TMX4, TNFAIP3, TRMT13, TUBB2A, TUBB2B, TXNIP, UBE2E3, UGP2, UXT, VAMP5, ZBTB18, ZDHHC6, ZNF32, ZNF410

Down-regulated or lower (246):
ABCB6 ACADVL ACIN1 ACTN4 ADAM28 ADAMDEC1 ADCY9 ADGRF5 ADGRG1 AEBP1 AHCYL1 AHDC1 AHNAK2 AKT1 ALAS1 AMIGO2 ANAPC2 ANKRD27 ANOS1 AOPEP APOD ARID1A ATP2A3 BASP1 BCAT2
BCL2L1 BTBD3 BTG1 CA2 CAPN1 CAPN15 CBLC CBX6 CD38 CD40 CDH13 CDK2AP1 CDK9 CDR2L CEACAM5 CEACAM6 CEBPA CELSR1 CFB CHAC1 CHD9 CHGB CHST2 CIZ1 CLGN
COG7 COL10A1 COL9A2 COXFA4L2 CP CPB1 CPE CRABP2 CRISP3 CTBP1 CTBP2 CTSD CUX1 CXCL14 CXCL9 DDX3Y DNAJA3 DNMT1 DOCK9 DPP4 DPYSL2 DSG3 DTX4 DUSP4 ECM1
EEF1A2 EHD2 EHD3 EIF1AY ELAC2 ENPEP EPHA2 EPS8L2 EXOC7 FARP1 FUT1 GALNT14 GAREM1 GATAD2A GJA1 GNA11 GRAMD4 GRIA2 HBD HERC2 HIRA HMGN3 HS2ST1 HS3ST1 HSPB1
HSPB8 IFT57 INSR IPO13 IRAK1 IRF8 IRS1 ITGA8 KANK1 KBTBD11 KCNK3 KCNK5 KDM5D KIF5B KRT7 LAMA5 LAMB3 LOXL1 LPCAT4 LRP2 LRP5 LSM5 MALL MAP3K5 MAP7
MAPKAPK2 MCF2L MECOM MEST MGAT4B MGLL MGRN1 MMP1 MMP12 MMP2 MMP7 MSLN MT1E MT1H MTCL1 MUC1 NACC2 NCOR2 NDNF NECTIN3 NOTCH1 NOTCH2 NOVA1 NPAS2 NR2F1
NUPR1 NXN OSBPL10 PABPC4 PAEP PBX1 PCP4 PDXDC1 PHACTR2 PIP5K1B PLCB3 PLPP2 PLXNB1 PLXNB2 PMP22 POU2AF1 PPFIA1 PPL PPP6R2 PSCA PTK2B PXDN RAB8A RABEP2 RAD23B
RALGDS RAP1GAP2 RAPGEF5 RBM34 RET RGS13 RGS16 RNASE2 RND3 RNF19B S100A4 SAFB2 SCGB1D2 SCGB2A1 SCGN SCNN1A SCPEP1 SCRIB SERPINB5 SERPINE2 SERPINF1 SHB SHMT2 SLC1A3 SLC20A1
SLC24A3 SLC2A5 SLC34A2 SLC38A1 SLC39A8 SLC43A3 SLC4A2 SLCO1B3 SLITRK5 SNRNP70 SOCS1 SOX9 SPINT1 SPON1 SRRM2 STAP1 STIP1 SUPV3L1 SUSD6 TCF4 TENT4A TGFA TIMP1 TLE5 TM4SF1
TMCC1 TMEM158 TMEM176B TNFAIP2 TNFRSF21 TNS3 TOR4A TPD52L1 TPSAB1 TPSB2 TSPAN12 TUBGCP3 TXLNA UPF3A USP9Y WFDC1 WSB1 XYLT1 ZDHHC11 ZNF512B ZNF532
